SLC30A3
Homo sapiens, Enrichr library LINCS L1000 CRISPR KO Consensus Sigs

Set type: genes differentially expressed after knockdown, knockout, mutation or overexpression of the named gene
Resource: https://maayanlab.cloud/sigcom-lincs/#/Download

Up-regulated or higher (246):
TAC1, AMOTL2, MT1X, NUTF2, DLC1, PLXNA1, THBS2, BBX, FN1, MPDZ, RGS4, PROS1, ADCY9, TNFSF10, PEG10, LIMCH1, STK39, KANK1, PLIN1, SOBP, DBI, LY6E, TUBB2B, PLIN2, MYO1B,
NOTCH2NLA, CYTL1, TXN, CYP4B1, ECM1, SEMA5A, PDGFC, CSRP2, SLC75A1, MX1, APOD, HIP1R, CFB, S100A11, TMEM87A, SC5D, IPO13, OSBPL10, LGALS3BP, DOCK9, BCL3, GNAS, CXCL2, IFIT1, NAV2,
MYO6, POSTN, ASPN, MT2A, SLPI, MXRA5, ENOPH1, S100A2, PLAAT3, RIN2, MKNK2, E2F3, NVL, KCNJ16, TNFRSF10B, LHFPL6, FBXW12, LRP8, TEAD1, ZNF721, KRT23, SYNM, NPIPA1, CASP2, IFI27,
IER5, SCGB2A1, RAB9A, AMIGO2, PLLP, HSPB8, ZNF160, SORL1, IL17RB, ARHGAP29, PLAT, PTPN13, MGLL, GOLGA8H, HSPA1A, TOB1, HOXC6, MCAM, STK10, CD9, RELN, DDIT3, DMTF1, ISG15, PELI1,
MMP1, KRT5, KRT17, GOLGA8A, FOXD1, CDH3, CTSD, RSAD2, FAM13B, ANXA1, FGF1, FNDC3B, PXDC1, JAG1, SNAI2, TGFBR3, PIP, NUP210, CYP1A1, ATP1A2, SCPEP1, IFI6, PLK2, VPS28, ASS1,
C3, MRPS16, CXCL8, IGF2BP2, HOMER1, CSAD, ARMCX3, TRIM29, SGCE, FLRT3, SETD6, KIF1A, OPHN1, LYN, CDH6, DTX4, SCUBE2, PDZD2, GAS1, SAMD4A, PTN, CRYAB, PDGFRA, HOXC10, IL6,
SNAPC1, CCNH, KRT14, PRRG1, SLC26A2, SCD5, IGF1R, CXCL14, ZMAT3, NT5E, EMP1, SIX1, IFIT3, RRAGC, ZC3HAV1, S100A4, CRY1, NFATC3, KLHL24, IRS1, TACSTD2, BEX1, CCN1, ADIRF, LRP4,
RBMS1, LYPD1, G0S2, RGS16, SLC35D1, AQP3, FABP4, JMJD6, SPRY4, LAMP5, JMJD1C, KRT7, KIAA0040, ADAM8, TRIO, EHD3, ATP6V1G1, RPS27L, ADGRF5, NOLC1, BRD2, ADIPOQ, SRPX, ABCA8, PCLAF,
ASAP2, GPRC5A, SLC20A1, GDF15, DEGS1, PPP1R1A, PTK2B, ALDH1A3, CITED1, NFIB, GPX7, WWC1, WSB1, BASP1, SLC2A6, TIMP3, VTCN1, SCGB2A2, IFI44L, SCGB1D2, TFPI2, ZBTB10, HMOX1, KIF3A, LDHB,
ZNF83, ZNF423, THBS4, LPL, ADGRG2, REEP1, AHR, GADD45A, PLS3, PTCH1, SERPINA5, DKK1, MAP9, PLAAT4, TWIST1, LAMB1, MSANTD2, NTM, MT1E, PLEKHA5, PROM1

Down-regulated or lower (240):
UGT2B17, UQCRC1, CASP1, GJA1, RAB27A, ESD, EREG, SLC47A1, MYCL, MS4A6A, LMO4, PALLD, PCM1, AURKB, SLC17A3, SPINK5, TLE4, RAD23B, CSGALNACT1, RAB25, IGFBP2, SLAMF7, GZMB, RNF167, PTPN22,
EIF2AK1, HYOU1, IL7, GATM, AKR1B10, PSMC3, DDOST, KDM1A, CD200, PLAGL1, SLC6A8, ATP5F1B, TNFRSF1B, MDFIC, AKR1C3, FGL2, KDM5D, GPX2, OLFM4, PGD, ENO1, PLA2G2A, RNF130, CKB, ACTB,
RPS5, SLC16A1, KIF1B, ERAP2, RIMS3, CLEC10A, RASGRP1, CPE, C1QA, SLC25A11, RPS4Y1, LGALS4, HMMR, IDE, SPTSSA, USP7, CXCL13, DHRS11, PHB2, NTS, MNDA, SUB1, CD99, PRKCB, CLEC4A,
SI, CPS1, BLVRB, SMAD1, SELENBP1, CD1D, HEPH, P2RY14, FGFR3, CPA3, ANG, CYBRD1, FABP7, PSIP1, IMPA2, FZD5, SNRPB, ARRB2, SLC26A3, GCA, CDC20, DACH1, GIMAP4, YME1L1, AKAP7,
SELL, HBB, MUC2, PSMD3, IDO1, ADAMDEC1, KYNU, DLGAP5, SLC4A1, HDAC3, HLA-DQB1, XK, TMEM158, SIRT3, FCER1A, REG3A, SPINT2, CA9, MOCOS, CD2, EPHB2, COG5, PLBD1, STAR, FOXG1,
QPCT, KRT1, CHEK2, CD40, GLUL, PRDX2, CRYM, CCT4, GIMAP6, UGT2A3, ARNT2, SRSF1, ARG1, IDH2, EIF1AY, CLSTN1, PEA15, ALDH3A2, AGR2, GSTT1, GDI2, L1TD1, G6PD, SST, ACOT7,
LSP1, ELP5, CA2, BIRC5, PCSK1, SIDT1, CASC3, GSTA4, BCL11A, TP53I3, NRBP1, ALDH1A2, TAL1, CTSS, ENO2, SRD5A1, CD86, SERPINB9, HBD, PRKACB, CD8A, MPP1, SERPINE2, PON3, AHSP,
HMBS, GPR37, CCNA2, P3H2, ALDH2, IL15, GIPC2, HLF, DUOX2, AKR7A3, BCL11B, PAK1, ADA2, HYAL1, DNASE1L3, ENPP2, CXCL9, CXCL11, MAP3K5, JCHAIN, TMEM14B, GLOD4, PDZK1IP1, TFF1, EPB42,
LGALS2, ZDHHC6, IGSF6, CLCA1, ODC1, SELENOP, CCR2, CD1E, ACE2, EPHX2, ALAS2, MMP12, LYZ, RNASE6, UQCRC2, DLK1, IVNS1ABP, DEFA5, TARP, MAPK1, CAPZB, SRC, RANBP1, MAP7, MYO1D,
ACTC1, SNCA, LCP1, ACP5, TNIP1, ADAM28, MYB, GPI, DEFA6, AKR7A2, SPINK4, SLC37A4, GALNT12, NBL1, SULT1B1
